Organism: Homo sapiens
Source: Enrichr library LINCS L1000 Chem Pert
Set type: genes differentially expressed after treatment with a drug or compound
Resource: https://clue.io/

Up-regulated or higher (22):
- ENC1 (ectodermal-neural cortex 1)
- DTL (denticleless E3 ubiquitin protein ligase adapter)
- ZNHIT6 (zinc finger HIT-type containing 6)
- ME2 (malic enzyme 2)
- ELAVL2 (ELAV like RNA binding protein 2)
- SCYL3 (SCY1 like pseudokinase 3)
- IL16 (interleukin 16)
- CCR1 (C-C motif chemokine receptor 1)
- C1orf56 (chromosome 1 open reading frame 56)
- ADH5 (alcohol dehydrogenase 5 (class III), chi polypeptide)
- RENBP (renin binding protein)
- CCHCR1 (coiled-coil alpha-helical rod protein 1)
- ADRA1A (adrenoceptor alpha 1A)
- CORO1A (coronin 1A)
- FAM114A2 (family with sequence similarity 114 member A2)
- PROS1 (protein S)
- ZNF783 (zinc finger protein 783)
- ZNF79 (zinc finger protein 79)
- ZNHIT2 (zinc finger HIT-type containing 2)
- ZC3H7B (zinc finger CCCH-type containing 7B)
- EDN2 (endothelin 2)
- APBB2 (amyloid beta precursor protein binding family B member 2)

Down-regulated or lower (70):
ENOPH1, ANKRD27, ACTB, ANK2, LSR, APPBP2, BAD, CD47, GFI1B, DDX17, FMO5, APAF1, GATA3, ARL3, CD86, FGF18, ZC2HC1C, CDC16, GPATCH3, CD33, NRIP3, CCNH, RRP12, DEGS1, CYP1A2,
H2AC8, CHIC2, TIMM17B, CASP10, STAT5B, BABAM2, PAK4, OXCT1, NPAS2, ANKRD2, FERMT2, SMNDC1, CYP2D6, DDB2, CDKN2D, CDV3, CACNA1I, AKT1, ASB1, COA1, COL5A1, GP9, EGFR, BTN3A1, EPHB1,
SPTAN1, ADCY1, PTPRK, CDKL5, DUSP3, ARMC8, COL4A6, KIFBP, CD84, SASH3, MYL9, ATP5MJ, PSME2, CACTIN, CLDN9, TAF6, GRK3, HROB, CES3, CCNC

Set: CPC011 VCAP 24H-megestrol acetate-10.0
